Smad4-Deficient Cultured 37 39 GSE125264 1
Mus musculus, Enrichr library RNAseq Automatic GEO Signatures Mouse

Study: GSE125264
Set type: genes differentially expressed between conditions of a GEO RNA-seq study

Up-regulated or higher (250):
9930111J21Rik2, Abca7, Abcc3, Abcg1, Abr, Acap1, Acsbg1, Acss2, Adamtsl4, Aff3, Ahdc1, Aldh2, Alpk2, Als2cl, Ampd3, Anxa6, Apol7e, Ar, Arap1, Arhgap19, Arid5a, Asb2, Atp2a3, Bace2, BC021614,
Bcl2l14, Btk, C920009B18Rik, Ca5b, Card11, Castor2, Cbx4, Ccng2, Celsr1, Chst12, Ckb, Clstn3, Cnn2, Coro1b, Coro7, Cox7a2l, Ctsw, Dclk1, Dclk2, Ddit4, Dennd1c, Dhx58, Dok2, Dpp4, Dtx3l,
Dusp5, Ech1, Ecm1, Edem2, Entrep3, Epcip, Espn, Etv4, Eva1b, Exoc2, F2rl1, Fads2, Fam107b, Fhl3, Foxq1, Frmd8, Garin3, Gbp2, Gbp9, Ggt7, Gipc1, Glrx, Gm10259, Gm12250, Gm13835,
Gm28439, Gm45234, Gmfg, Gpr146, Grhpr, Grina, Gsn, Gtpbp2, Gvin-ps4, Gvin1, Gvin4, H2-DMa, H2-DMb1, H2-DMb2, H2-Oa, H2-Q7, Hdac5, Helz2, Hsh2d, Ifi27l2a, Igf2r, Ikbke, Il12rb2, Il3ra, Impg2,
Inpp5d, Inppl1, Irf7, Irf9, Irs2, Itga3, Itga6, Itgb2, Itgb7, Itih5, Itk, Izumo4, Jak3, Kcnk5, Kif21b, Klc3, Klf2, Klrg2, Lama5, Laptm5, Lasp1, Lcp2, Lef1, Lgals3bp, Lgals9,
Limd2, Lpin1, Lrfn1, Lsr, Lyl1, Map2k6, Map4k2, Meis2, Mgll, Mical1, Mov10, Mpnd, Mpst, Myo18a, Myo1f, Ncf1, Nfatc2, Nipal3, Npc2, Cnp, Nrn1, Oas3, P2rx7, Padi2, Parp9,
Pcdh7, Pced1b, Pck2, Pde1a, Pfkm, Pgam1-ps2, Plac8, Plekho2, Plin2, Plscr1, Ccn3, Pml, Podnl1, Pold4, Prelid2, Prkd2, Psmb8, Psmb9, Tep1, Ptgir, Ptpn5, Qsox1, Rab19, Rab3d, Rasgrp1,
Rasgrp4, Rcsd1, Rigi, Ripor2, Rnf19b, Rnf213, RP23-41B18.5, Rpl10a-ps1, Rpl15-ps3, Rpl31-ps8, Rps12, Rps16-ps2, Rps2-ps10, Rps3a2, Rrad, Rtl8b, S1pr4, Scml4, Selplg, Sema4a, Serpinf1, Sh2d3c, Sh3bp1, Shroom3, Sigirr,
Slc16a3, Slc35d3, Slc37a1, Slc39a4, Slc68a1, Slco3a1, Slfn1, Smox, Sord, Sp100, Stat1, Sting1, Stk10, Stoml1, Susd3, Tap2, Tcea1-ps1, Tecpr1, Tg, Tgm2, Tgtp1, Thbs1, Tlr1, Tmc8, Tmem203,
Tmem229b, Tmem254, Tnfaip3, Tnfaip8l2, Tnfrsf18, Tpcn1, Trappc6a, Treml2, Trgc1, Trim14, Trim30a, Trmt112-ps2, Trp53i11, Tspo, Uba7, Ube2q2, Ubl7, Unc13d, Upp1, Vamp5, Vat1l, Wipf1, Xaf1, Zbp1, Zfp395

Down-regulated or lower (250):
Luc7l3 Paqr8 Gm28437 Ccr6 Pogk Lrrc58 Nt5dc3 Ltv1 Rap1a Tent4b Slc44a1 Tbc1d4 Nrp2 Fastkd2 Eif3j2 Idh3a Diaph2 Gpatch4 Gm37009 Rif1 Bzw1 Nasp Cebpz Nom1 Ddx10
Naa25 Prpf4b Naa50 Il1rap Dnm3 Ptpn4 Knop1 Pole3 Eif4e Naa15 Ppp4r3a Zc3h15 Nr1d1 Cdv3 Trpm7 Hspd1 Rsl24d1 Ric1 Nol8 Ppp4r2 Olfm2 Orc2 Skic3 Prpf39 Ccr8
Foxp1 U2surp Pdcd5 Ppid Mdfic Cep83 Ikzf3 Etf1 Atad5 Nifk Pdzd8 Pnn Ccnd2 Dmxl1 Utp20 Zfp708 Prkca Dnaja1 Mak16 Lin7c Afg2a Tasor2 Rel Ogfod1 Gm20708
Glce Ezh2 Btaf1 Uchl5 Acp3 Rdx Uba6 Wdr43 Rora Baz1a Luc7l2 Rsl1d1 Thoc2 Dnajc2 Nat8l Noc3l Tpk1 Abce1 Taf1d Batf Pdpn Gpr65 Thoc1 Ddx3x Senp6
Nop14 Adrm1b Srsf1 Agap1 Gm29216 Krr1 Mtdh Ube3a Hells Nr1d2 Gm28438 Gls Selenoi Nemf Trak2 Usp1 Ptges3 Tsr1 Cse1l Nmd3 Myo5a Ube2v2 Clcn4 Slc9b2 Ahctf1
Nmt2 Csde1 Cacybp Rab10 Ppp4r3b Slc12a2 Trnt1 Esf1 Dennd4a Gnl3 Il6st Bmi1 Dek Tmem176b Tma16 Trip11 Hsp90aa1 Mapk8 Usp34 Pno1 Gm21092 Zmpste24 Nufip2 Eps8l1 Pgm2l1
Prpf38b Atad1 Exoc5 Eif5b Gtpbp4 Ccdc50 Tmeff1 Atp6-ps Kpna3 Hipk3 Bdp1 Wdr75 Xpo1 Kpna4 Septin2 Qtrt2 H2-T27 Tgs1 Rbm25 Ipo7 Polr1f Cbx3 Otud4 RP23-62O7.9 Pds5a
Fcgr2b Arl5a Ppig Otud6b Ctsc Spopl Mtap Rock2 Gm2606 Il2 Ints4 Pum3 mt-Nd5 Usp31 Cul1 Eif5 Nutf2 Tcf12 Smarca5 Tmed5 Larp4 Dkc1 mt-Nd6 Lyar Atrx
Ascc3 Apoe Hdac2 Septin7 Ivns1abp Gtf2h1 Farp2 Rnft1 Mob1b Brix1 Sema4f Neto2 Ammecr1 Eif3a Top1 Dis3 Peli2 Hnrnpr Dnttip2 Aplp2 Adk Prpf40a Mphosph10 Iws1 Ddx21
Chek1 Cxcr5 Pum2 Asxl2 Gm14150 Ankrd12 Kif5b Taf4b Rbm27 Gsto1 Myo9a Utp18 Tpr Creg1 Nucleolin Ssb Mettl16 Rpf2 Nop58 Gm28661 Ubxn2a Syncrip Metap1 Gm10273 Parg
